valproic acid-6929
Homo sapiens, Harmonizome dataset CMAP Signatures of Differentially Expressed Genes for Small Molecules

Set type: small molecule perturbation
Association: gene-small molecule associations by differential expression of gene following small molecule perturbation
Measurement: gene expression by microarray

Increased expression (97):
- ABI2 (abl interactor 2)
- AP2A2 (adaptor related protein complex 2 subunit alpha 2)
- AP5Z1 (adaptor related protein complex 5 subunit zeta 1)
- APOBEC3A (apolipoprotein B mRNA editing enzyme catalytic subunit 3A)
- ARHGEF10 (Rho guanine nucleotide exchange factor 10)
- ASIC1 (acid sensing ion channel subunit 1)
- ASPHD1 (aspartate beta-hydroxylase domain containing 1)
- B3GNT3 (UDP-GlcNAc:betaGal beta-1,3-N-acetylglucosaminyltransferase 3)
- BLVRA (biliverdin reductase A)
- CCNT1 (cyclin T1)
- CD79B (CD79b molecule)
- CD82 (CD82 molecule)
- CDON (cell adhesion associated, oncogene regulated)
- CLCF1 (cardiotrophin like cytokine factor 1)
- CLCN7 (Cl-/H+ antiporter 7)
- CLTC (clathrin heavy chain)
- CRLF1 (cytokine receptor like factor 1)
- CRYBG3 (crystallin beta-gamma domain containing 3)
- CYP4F11 (cytochrome P450 family 4 subfamily F member 11)
- DAPK2 (death associated protein kinase 2)
- DSCAM (DS cell adhesion molecule)
- EDA (ectodysplasin A)
- EEF1AKMT3 (EEF1A lysine methyltransferase 3)
- EMID1 (EMI domain containing 1)
- EXOSC2 (exosome component 2)
- F3 (coagulation factor III, tissue factor)
- FAM114A2 (family with sequence similarity 114 member A2)
- FBXW7 (F-box and WD repeat domain containing 7)
- FYN (FYN proto-oncogene, Src family tyrosine kinase)
- GALK2 (galactokinase 2)
- H2BC11 (H2B clustered histone 11)
- HCK (HCK proto-oncogene, Src family tyrosine kinase)
- HFE (homeostatic iron regulator)
- HRK (harakiri, BCL2 interacting protein)
- HSDL2 (hydroxysteroid dehydrogenase like 2)
- IFI6 (interferon alpha inducible protein 6)
- IKBKB (inhibitor of nuclear factor kappa B kinase subunit beta)
- KCNK12 (potassium two pore domain channel subfamily K member 12)
- KDM4C (lysine demethylase 4C)
- KIAA0319L (KIAA0319 like)
- KLF7 (KLF transcription factor 7)
- KRT15 (keratin 15)
- LAMC2 (laminin subunit gamma 2)
- LRFN3 (leucine rich repeat and fibronectin type III domain containing 3)
- MAB21L4 (mab-21 like 4)
- MAN1A1 (mannosidase alpha class 1A member 1)
- MAN1C1 (mannosidase alpha class 1C member 1)
- NAA40 (N-alpha-acetyltransferase 40, NatD catalytic subunit)
- NAV2 (neuron navigator 2)
- NF2 (NF2, moesin-ezrin-radixin like (MERLIN) tumor suppressor)
- NFIB (nuclear factor I B)
- NPTX1 (neuronal pentraxin 1)
- NPTX2 (neuronal pentraxin 2)
- NR4A2 (nuclear receptor subfamily 4 group A member 2)
- NUFIP1 (nuclear FMR1 interacting protein 1)
- NUPR1 (nuclear protein 1, transcriptional regulator)
- OGFOD3 (2-oxoglutarate and iron dependent oxygenase domain containing 3)
- OR7A10 (olfactory receptor family 7 subfamily A member 10)
- OR7E47P (olfactory receptor family 7 subfamily E member 47 pseudogene)
- PAIP2B (poly(A) binding protein interacting protein 2B)
- PDK2 (pyruvate dehydrogenase kinase 2)
- PIK3R3 (phosphoinositide-3-kinase regulatory subunit 3)
- PILRA (paired immunoglobin like type 2 receptor alpha)
- PLAA (phospholipase A2 activating protein)
- PUS7L (pseudouridine synthase 7 like)
- QKI (QKI, KH domain containing RNA binding)
- RFTN1 (raftlin, lipid raft linker 1)
- RGS12 (regulator of G protein signaling 12)
- SEC14L1 (SEC14 like lipid binding 1)
- SEMA3F (semaphorin 3F)
- SLC22A4 (solute carrier family 22 member 4)
- SLC35C1 (solute carrier family 35 member C1)
- SLC7A8 (solute carrier family 7 member 8)
- SNAPC2 (small nuclear RNA activating complex polypeptide 2)
- SNCG (synuclein gamma)
- SOX9 (SRY-box transcription factor 9)
- SPHK1 (sphingosine kinase 1)
- SPTBN1 (spectrin beta, non-erythrocytic 1)
- SRC (SRC proto-oncogene, non-receptor tyrosine kinase)
- STAB1 (stabilin 1)
- TAF9B (TATA-box binding protein associated factor 9b)
- TBC1D30 (TBC1 domain family member 30)
- TFPI (tissue factor pathway inhibitor)
- TRAK1 (trafficking kinesin protein 1)
- TRIM14 (tripartite motif containing 14)
- TSPAN9 (tetraspanin 9)
- TUBA3C (tubulin alpha 3c)
- UEVLD (UEV and lactate/malate dehyrogenase domains)
- VAMP1 (vesicle associated membrane protein 1)
- VAV2 (vav guanine nucleotide exchange factor 2)
- WDR62 (WD repeat domain 62)
- WDR76 (WD repeat domain 76)
- WNT10B (Wnt family member 10B)
- ZCCHC14 (zinc finger CCHC-type containing 14)
- ZNF428 (zinc finger protein 428)
- ZNF573 (zinc finger protein 573)
- ZNF639 (zinc finger protein 639)

Decreased expression (96):
- FUZ (fuzzy planar cell polarity protein)
- TBC1D17 (TBC1 domain family member 17)
- GMIP (GEM interacting protein)
- ZNF552 (zinc finger protein 552)
- MXD3 (MAX dimerization protein 3)
- ZNF273 (zinc finger protein 273)
- ASB9 (ankyrin repeat and SOCS box containing 9)
- MYLIP (myosin regulatory light chain interacting protein)
- PROCR (protein C receptor)
- BPGM (bisphosphoglycerate mutase)
- TIMM50 (translocase of inner mitochondrial membrane 50)
- BRIX1 (biogenesis of ribosomes BRX1)
- ZKSCAN3 (zinc finger with KRAB and SCAN domains 3)
- IKZF5 (IKAROS family zinc finger 5)
- TUT1 (terminal uridylyl transferase 1, U6 snRNA-specific)
- CCZ1B (CCZ1B vacuolar protein trafficking and biogenesis associated)
- DEAF1 (DEAF1 transcription factor)
- MTRF1 (mitochondrial translation release factor 1)
- DCTN4 (dynactin subunit 4)
- ITPRID2 (ITPR interacting domain containing 2)
- RNF220 (ring finger protein 220)
- AP3M2 (adaptor related protein complex 3 subunit mu 2)
- LARS1 (leucyl-tRNA synthetase 1)
- MANBA (mannosidase beta)
- CPAP (centrosome assembly and centriole elongation protein)
- SAV1 (salvador family WW domain containing protein 1)
- SIRT6 (sirtuin 6)
- RETSAT (retinol saturase)
- LZTFL1 (leucine zipper transcription factor like 1)
- DGCR11 (DiGeorge syndrome critical region gene 11)
- HDHD3 (haloacid dehalogenase like hydrolase domain containing 3)
- KLHL26 (kelch like family member 26)
- DRC8 (dynein regulatory complex subunit 8)
- CRADD (CARD and death domain containing adaptor protein)
- FXN (frataxin)
- IFT22 (intraflagellar transport 22)
- SSNA1 (SS nuclear autoantigen 1)
- QTRT1 (queuine tRNA-ribosyltransferase catalytic subunit 1)
- ZNF248 (zinc finger protein 248)
- DHX38 (DEAH-box helicase 38)
- XRCC2 (X-ray repair cross complementing 2)
- SPECC1L (sperm antigen with calponin homology and coiled-coil domains 1 like)
- PBLD (phenazine biosynthesis like protein domain containing)
- INSIG2 (insulin induced gene 2)
- ZNF816 (zinc finger protein 816)
- PACS1 (phosphofurin acidic cluster sorting protein 1)
- PIGH (phosphatidylinositol glycan anchor biosynthesis class H)
- FHIP2B (FHF complex subunit HOOK interacting protein 2B)
- MED23 (mediator complex subunit 23)
- C3orf52 (chromosome 3 open reading frame 52)
- TESK1 (testis associated actin remodelling kinase 1)
- KDM5C (lysine demethylase 5C)
- ECHDC2 (enoyl-CoA hydratase domain containing 2)
- NCAM2 (neural cell adhesion molecule 2)
- MUL1 (mitochondrial E3 ubiquitin protein ligase 1)
- CCNL2 (cyclin L2)
- SCYL2 (SCY1 like pseudokinase 2)
- DNAL4 (dynein axonemal light chain 4)
- SPINK4 (serine peptidase inhibitor Kazal type 4)
- C1orf115 (chromosome 1 open reading frame 115)
- HMOX1 (heme oxygenase 1)
- RNF31 (ring finger protein 31)
- TBL1XR1 (TBL1X/Y related 1)
- OGFRL1 (opioid growth factor receptor like 1)
- ATP11B (ATPase phospholipid transporting 11B (putative))
- BEX4 (brain expressed X-linked 4)
- FZD4 (frizzled class receptor 4)
- KRABD4 (KRAB domain containing 4)
- OCLN (occludin)
- PIGL (phosphatidylinositol glycan anchor biosynthesis class L)
- MKS1 (MKS transition zone complex subunit 1)
- CBX4 (chromobox 4)
- COG4 (component of oligomeric golgi complex 4)
- FGD6 (FYVE, RhoGEF and PH domain containing 6)
- TRIM13 (tripartite motif containing 13)
- EDEM2 (ER degradation enhancing alpha-mannosidase like protein 2)
- GTPBP2 (GTP binding protein 2)
- EDC3 (enhancer of mRNA decapping 3)
- COCH (cochlin)
- HIRA (histone cell cycle regulator)
- DHX57 (DExH-box helicase 57)
- C5 (complement C5)
- CERK (ceramide kinase)
- ZNF675 (zinc finger protein 675)
- TRAPPC2 (trafficking protein particle complex subunit 2)
- XKR8 (XK related 8)
- BMP4 (bone morphogenetic protein 4)
- DCLRE1A (DNA cross-link repair 1A)
- ZFP30 (ZFP30 zinc finger protein)
- AUH (AU RNA binding methylglutaconyl-CoA hydratase)
- SFXN1 (sideroflexin 1)
- SLC36A1 (solute carrier family 36 member 1)
- TMEM115 (transmembrane protein 115)
- ZNF668 (zinc finger protein 668)
- PODXL2 (podocalyxin like 2)
- UGGT2 (UDP-glucose glycoprotein glucosyltransferase 2)
